Gene list: Lutzomyia longipalpis break repair orthologs, PMC6150542 (Table2)
Species: Homo sapiens
Database: Enrichr library Table Mining of CRISPR Studies
Study: PMC6150542
Set type: hits from tables of published CRISPR screens

Genes (22):
APLF XRCC3 MRE11 NBN PARP1 SLX4 XRCC1 APTX RAD50 RAD1 MSH2 PNKP RAD51 XRCC6 DCLRE1C UBA2 BRCA2 ATRX XRCC5 ATM EXO1 DNA2
